Organism: Mus musculus
Source: Enrichr library RummaGEO DrugPerturbations 2025
Set type: genes differentially expressed after treatment with a drug or compound
Resource: https://rummageo.com/

Up-regulated or higher (236):
Faap20, Dstn, Litaf, Cyrib, Tmem167, Plaur, Gstcd, Ngdn, Ddx28, Ddx39a, Crispld1, Gpr62, Ptx3, Limk1, Crispld2, Mmp14, Timm10b, Scara5, Agtr1a, Blzf1, Ocstamp, Sec61a2, Dlgap2, Mmadhc, Pim1,
Caskin2, Slc37a1, Riok3, Orm1, Apaf1, Cpb2, Snx10, Vps37c, Gas2l1, Slc11a2, Pex39, Gadd45g, Dbn1, Cdkn1a, Malt1, Specc1, Tbc1d24, Ccdc86, Chmp4b, Strn4, Col4a1, Dnah2, Aaas, Coq8b, Nap1l1,
Dnajb5, Sox9, Foxp4, Heatr1, Dnhd1, Plin4, Stat3, Slc41a2, Slc12a4, Fga, Apcs, Vars1, Sdcbp, Sfi1, Gas6, Steap4, Fkbp1a, Spred3, Sybu, Tgm2, Map3k14, Tapt1, Csnk1a1, Zdhhc13, Tinagl1,
Nnmt, Il1rn, Atp2a2, Eif6, Bmper, Prpf31, Ublcp1, Wtap, Camta2, Cdk2ap1, Eif4e, Rhbdf2, Kctd19, Mettl1, Nkx3-1, Cltb, Lrg1, Megf8, Cd63, Ssu72, Brix1, Fndc3b, Lrig2, Alpk1, Steap1,
Gpx3, S100a11, Pgm3, Nfkbiz, Cp, Mgat5, Donson, Ddx19b, Afdn, Tax1bp3, Mtnr1b, Ufd1, Socs1, Nos1ap, Fam187b, Csnk1e, Mier2, Cpne8, Ctsl, Upp1, Psmd8, Tacc2, Tmem87b, Crlf2, Atp6v0c,
Mad1l1, Prpf38a, Pa2g4, Irf7, Ccnjl, Cfap69, Mrtfa, Diablo, Tifa, Gde1, Arl2bp, Gjc3, Nacc1, Fcer1a, Pgm1, Picalm, Polr1f, Zbtb37, Epn2, Pld1, Zc3h12a, Mpg, Ak6, Nlrp12, Atp6v1g1,
Xbp1, Acp3, Rasgrp4, Akirin1, Cstb, Itih4, Fgg, Asns, Rhno1, Myo7b, Rcan2, Bco1, Susd1, Rbm3, Trappc2, B3galt1, Ets2, Vmp1, Sod2, Il1r1, Arfip1, Eif4a1, Il36g, Mvp, Trim3,
Dnajc12, Grina, Cidec, Plrg1, Gnl2, Slc39a14, Ints5, Cfap300, Tmem212, Pfn1, Eif2s1, Isyna1, Rab34, Nars1, Sdsl, Csf3, Acvr1b, Ctdnep1, Tnfrsf12a, Hdc, Cct6a, Cxcl9, Igf2bp1, Tsr3, Nus1,
Tmem154, Tbl1xr1, Psmb8, Osmr, Socs3, Sbno2, Gata6, Kdm4a, Qsox2, Fosl2, Spmip3, Creb3l2, Map2k4, Rsph1, Zc3h7a, Nfkbib, Tgfa, Ssx2ip, Hpx, Fgb, Map3k6, Ttc1, Or10j5, Pak4, Ppp1r14b,
Pgs1, Eya3, Qsox1, Garin1a, Nrg4, Dusp18, Hp, Ttpal, Erh, Tank, Adamts4

Down-regulated or lower (391):
Aamdc, Abat, Abcb11, Abcb6, Abcc3, Abcd2, Abcg8, Abhd14b, Abhd18, Acaa1a, Acaca, Acad10, Acadsb, Acly, Aco1, Acsm5, Acss3, Adgra3, Adi1, Adss1, Afm, Afmid, Agmat, Agmo, Ajap1,
Akr1d1, Aldh2, Aldh5a1, Aldh6a1, Aldh7a1, Aldob, Alx4, Angptl2, Angptl3, Ank, Aplp2, Apoa2, Apoc1, Apoe, Arhgap12, Arhgap19, Arhgap42, Arhgef37, Arl6ip1, Arsb, Ass1, Atg3, Atosa, Bche, Bco2,
Bloc1s5, Bmp5, Bphl, Brd3, Btbd2, Btnl9, C2cd2, C8g, Ca5a, Ca8, Cab39l, Cadm3, Ccdc85c, Ccl27a, Ccnd1, Cd300lg, Cd82, Cdadc1, Cdh18, Cdk6, Cdkn1c, Cds2, Cela1, Cep250, Cgnl1,
Cisd1, Cldn5, Clec4g, Cnnm3, Cnst, Coasy, Col18a1, Colec10, Coq9, Crhr2, Crygs, Cryz, Cwf19l1, Cyb5a, Cyb5r3, Cyp27a1, CYP2F1, Cyp4v3, Cyp4x1, Cyp7b1, Cys1, D130043K22Rik, D2hgdh, Dchs2, Dcxr,
Ddah1, Ddr2, Depdc5, Dera, Dgcr2, Cit, Dhdh, Dhfr, Dhrs3, Dhrs7, Dmgdh, Dock8, Dpp4, Dpyd, Dpys, Dsg2, Dspp, Dut, Dynll2, Ece1, Echdc3, Efemp1, Ehd3, Elovl5, Etfrf1,
Etnppl, Exosc7, F13b, F8, Faah, Fads1, Fam149b, Fbln5, Fggy, Fkbp7, Flii, Fmc1, Fxyd1, Gabarapl1, Galm, Gamt, Gas2, Gatb, Gcdh, Gchfr, Gclm, Gcsh, Ggcx, Ghrl, Gins4,
Glud1, Glul, Gm2a, Gnmt, Gnpda1, Gpat2, Gpd1l, Gpd2, Gpld1, Gprin3, Grid1, Gstk1, Gsto1, Gstt1, Gstz1, Haao, Hadh, Hao2, Hcfc1r1, Hcn4, Hdac11, Hebp1, Hectd4, Hgfac, Hibadh,
Hibch, Hmgcs2, Hnmt, Hnrnpc, Hoxb5, Hpd, Hpgd, Hsd11b1, Hsd17b11, Hsd17b6, Hspd1, Idh2, Idh3b, Ids, Igfals, Il1rap, Iqgap2, Isoc1, ISOC2, Itm2b, Bri3, Ivd, Kcnab2, Kctd2, Kdm1b,
Kif1b, Klc4, Klhl13, L2hgdh, Lactb, Lect2, Lifr, Lin7a, Lrit1, Ly6l, Macrod1, Magix, Man2b1, Maob, Map3k4, Gck, Gckr, Mapt, Marchf8, Mccc1, Mcee, Mip, Mipep, Mme, Mmut,
Mob3b, Mpdz, Mrc1, Mroh7, Mrps35, Msra, Msrb2, Mtif3, Mtr, Mtx3, Mycl, Nat8l, Ndrg2, Ndufaf1, Nfix, Nhsl3, Nipsnap1, Nit2, Nme4, Notch2, Notum, Nqo1, Nqo2, Hrg, Nrn1,
Nrxn1, Nrxn2, Ntn4, Nxpe2, Oat, Ociad2, Or52h1, Otc, Pah, Paox, Papln, Papss2, Pard3, Pcca, Pccb, Pcsk6, Pcyox1, Pde4c, Pebp1, Pecr, Pex7, Pgrmc1, Phlpp1, Pigr, Pih1d1,
Pipox, Pklr, Plscr4, Pm20d1, Rbp4, Pon1, Ppp1r37, Ppp6r1, Prdx5, Prkcz, Pkd1, Prkd3, Prlr, Proc, Prodh, Prodh2, Prpf8, Prr36, Ptgr1, Ptgr3, Pts, Pygl, R3hdm2, Rab5b, Rabep1,
Rarres1, Rdh10, Rdh16, Rdm1, Rdx, Reln, Retreg3, Rgn, Rida, Rmdn2, Rnf167, Rnf43, Rragd, Sar1b, Sardh, Sdha, Selenop, Sema3d, Sephs2, Sepsecs, Serpina6, Serpind1, Serpinf1, Sesn3, Sft2d2,
Sgpp2, Sh2d4a, Shmt1, Slc10a1, Slc16a2, Slc16a7, Slc17a4, Slc17a8, Slc1a2, Slc22a7, Slc25a21, Slc25a44, Slc27a5, Slc29a1, Slc2a2, SLC35E2B, Slc40a1, Slc67a1, Slc6a6, Smarcc2, Smc1a, Smpdl3a, Sned1, Sorbs1, Sord,
Spc24, Srpx2, Stard8, Stat5b, Suclg2, Sun3, Svil, Syt1, Taok3, Tcea3, Tcn2, Tdp2, Timcc, Tmbim6, Tmem14a, Tmem184a, Tmem220, Tmprss6, Tnfrsf19, Tpm2, Tppp, Tprkb, Trem2, Trub1, Ttr,
Txndc16, Tzmp1, Ube2h, Ugp2, Ugt3a1, Umps, Vapb, Vipr1, Vps9d1, Wdr86, Wdr91, Wdtc1, Wfdc1, Wrn, Zfp354c, Znrf3

Set: GSE220520 6 V 4 ETHANOL MOUSE
Study: GSE220520
